Organism: Homo sapiens
Source: Enrichr library L1000 Kinase and GPCR Perturbations
Set type: genes differentially expressed after knockdown, knockout, mutation or overexpression of the named gene
Resource: https://clue.io/

Up-regulated or higher (300):
ABCB8, ACADSB, ACHE, ACTG1, ADAM20, ADAM30, ADARB1, ADCK2, ADRB2, AKIRIN2-AS1, AMELY, ANKS1B, AOC4P, APBA3, ARF5, ARVCF, ATAD5, ATF7, ATP10A, AVPR1A, BCKDHA, BCL2, BCL7C, BMP8B, BNIP1,
BOK, BTN2A3P, C22orf46P, C2orf72, C8orf44, CABP2, CACFD1, CACNA1F, CARD10, CBFA2T2, CCDC70, CCDC9, CCT4, CD207, CD40LG, CDK7, CDKL5, CENPE, CEP290, CGREF1, CHD5, CHRD, CHRNA6, CHRND, CHRNE,
CIRBP, CNDP2, CRX, CRYBA4, CRYBB3, CRYGC, CSDC2, CSNK1G1, CST8, CXCR3, CYP2C19, CYP2R1, CYP2U1, DELE1, DHX58, DISC1, DLGAP4, DMD, DNAH3, DNM2, DOCK6, DRD2, DTNB, DTX3, EEF1AKMT2,
EEF1G, ELK1, EPN1, ESPN, EXOG, FBXO22, FBXO41, FGF17, FGF23, FKBP8, FZD8, GDNF, GFOD3P, GLRA1, GML, GNAT1, GOLGA2P5, GOLGA8G, GOSR2, GP9, GPR45, GPT, GRIK5, GRIP1, GSK3A,
GUCY2D, H1-1, H2AC15, H3C6, HCN2, HCRT, HIF3A, HOXD9, HTR7P1, HUNK, IGH, IL17RC, IL4R, ING4, INVS, IQSEC3, IRGC, IZUMO4, JAK3, KCNA4, KCNQ4, KIAA0319, KIF17, KLF17P1, KLHL22,
KMT2D, KPLCE, KSR1, KXD1, L3MBTL1, LAS1L, LFNG, LGI2, LHX5, LIG3, LINC01565, LMAN2, LOC100130741, LOC100506571, LOC100507164, LOC202181, LOC399904, LRP2BP, LYRM9, MAPK4, MAPK8IP2, MAPK9, MATK, MATN1, MCF2,
MIP, MKRN7P, MLLT10, MPG, MPL, MS4A5, MTF2, MTMR8, MTNR1B, MYH11, MYH13, NAALADL1, NBR2, NCR2, NENF, NEU2, NEURL1, NEUROG3, NF1, NOTCH1, NR2F6, NT5C, NT5M, NXPH3, OR12D2,
OR1F1, OR2H2, OR5I1, OR7C1, OTOF, OXCT1, OXCT2, PAFAH1B1, PARD6B, PARVB, PCDHA3, PCDHA5, PCDHGB5, PDE7B, PDX1, PGK2, PGM5, PHC3, PI15, PITX3, PIWIL1, PKDREJ, PLSCR2, PLXNB1, PPIA,
PPP1R37, PRDM13, PRKACA, PRR14L, PSD, PTCH2, PTGIR, PVT1, RAB40AL, RARS2, RBMXL2, REEP2, RFX1, RFX3, ROM1, RPLP1, RPS10, RPS2P45, RPS4X, RUNX2, SAMD4B, SARDH, SCAND2P, SCCPDH, SCNN1D,
SEMA4F, SEMA4G, SEMA7A, SERGEF, SFI1, SH2D3C, SH3BP1, SHCBP1L, SIGLEC6, SIX5, SLC24A1, SLC25A14, SLC25A30, SLC35H1, SLC38A3, SLC49A3, SLC4A5, SLC5A4, SLC6A7, SNAPC2, SOAT2, SP3P, SPAG6, SPATA31C2, SPEF1,
SPTBN4, SSX3, SSX5, STK25, SYT12, TACR1, TACR2, TAF6L, TAOK3, TAS2R14, TAS2R4, TBC1D29P, TBX6, TBXT, TEDAR, TMEM161A, TNP1, TNS4, TOM1L2, TOMM70, TONSL, TRAPPC6A, TRBC2, TREX2, TRIM46,
TSPAN32, TUBGCP2, TULP1, UBE3B, UNC93A, URB1, VAV2, VEGFB, VPS53, VWA7, WAS, WNT3, XYLB, YWHAH-AS1, ZBTB32, ZBTB7B, ZER1, ZFPL1, ZNF154, ZNF343, ZNF407, ZNF460, ZNF614, ZNF771, ZNRF4

Down-regulated or lower (300):
AARS1, ACVR1B, ADAMTS20, ADCY1, ADCY10, AFAP1, AKAP5, ANKRD36BP2, ANP32CP, ANXA11, ANXA7, ARMC8, ASAH1, ASMTL-AS1, ASTE1, ATG2B, ATG3, AVPR2, B3GALT1, B3GALT5, BBIP1, BCL9, BICRAL, BMP15, BPNT1,
BRCA1, BRCA2, C3orf36, CA5B, CALCR, CCND3, CCR3, CCT8L2, CDC14A, CENPC, CENPO, CFAP68, CHD2, CHRM5, CHRNB3, CHRNB4, CHTOP, CLCNKB, CLSPN, CMKLR2, COL13A1, CREBBP, CRYBB2P1, CRYGA, CRYGB,
CSF2RA, CTCF, DELEC1, DENND1B, DLAT, DLG1, DNAJB12, DNAJC9, DOCK9, DRD3, DSG2, E4F1, EDRF1, EGF, EIF4EBP1, EIF4EBP2, ELOA2, EMD, EMILIN2, ENOPH1, EOLA2, EPHA1, ERC2-IT1, EXOC6B, FAM13C,
FAM204A, FANCA, FANCC, FGF16, FGF6, FOXE3, FZR1, GAN, GFM1, GINS3, GJA8, GMEB1, GNGT1, GNRH1, GP6, GPATCH1, GPR75, GPR85, GRIK3, GRIN2B, H2BC13, H3-4, HAUS7, HERC3, HHAT,
HNRNPA3P1, HNRNPD, HOXA2, HOXD12, HTR1D, IL1RAPL1, IL1RAPL2, INPP5B, ITSN1, JPT2, KAT8, KCNH6, KCNJ1, KCNJ10, KCNV1, KIF24, KIF26B, KIR3DX1, KLHL18, KRT37, LCOR, LINC01587, LINC01711, LOC100093698, LOC100131298,
LOC1720, LOC257152, LRRN2, MAGEB4, MAIP1, MASP1, MBD2, MC5R, MCM3AP, MECP2, MIA2, MIR622, MLNR, MOGAT2, MORC1, MPZL1, MROH9, MRPS16, MTMR1, MTNR1A, MTOR, MUSK, MYH15, MYO3A, NDST2,
NDUFAF5, NDUFS8, NEUROD4, NOS1AP, NPAP1, NPRL2, NPY2R, NR5A1, NSDHL, NTN1, NUBP1, NUDT13, NUDT7, NUP54, OPN1SW, OPRM1, OR11A1, OR1F2P, OR2B2, OR2J3, OR2W1, OR3A1, OR3A2, OTOR, P2RX6,
PAK2, PARP2, PBOV1, PCDH11X, PCDHA2, PCDHA9, PCSK7, PI4KB, PIK3C2B, PKMYT1, PLA2G2D, PLK4, POLG, POLR2I, PPARD, PPBPP2, PPEF2, PPIAL4A, PPIG, PPRC1, PREX2, PRKN, PROSER1, PSMD2, PTPRB,
PTPRR, PTTG2, PURG, RAB27A, RAB7A, RAD21L1, RAD51B, RAVER2, RBMY2FP, REST, RGCC, RGR, RPL19, RPL41, RPS24, RREB1, RRM2, RRP8, RUNX1, S100A6, SAA3P, SAGE1, SCARF1, SCIN, SDC1,
SDHB, SEC24D, SENP5, SENP6, SGPL1, SH3BP2, SLC18A3, SLC6A2, SMC4, SMG7-AS1, SMIM2, SNIP1, SNTB2, SP2, SPACA1, SPAM1, SPICE1, SRRT, STAM2, STAMBPL1, STARD8, STK38, SYK, SYN3, TECTA,
TEX12, TFIP11, THOC7, THTPA, TIAL1, TIMM17A, TIMM9, TINF2, TLE1, TLL1, TLN2, TLX2, TMED7, TMEM109, TMEM39B, TMEM50A, TOP3A, TP53BP2, TRAIP, TRAPPC10, TRAPPC3, TRIM62, TRMT44, TRNAU1AP, TRPC5,
TSC22D2, TSSK1B, TTLL5, UBE2D1, UBN1, UNC5C, USH2A, USP4, VDAC2, VDR, WIPI2, XPNPEP1, YIF1B, YY1, ZBTB3, ZNF142, ZNF234, ZNF355P, ZNF41, ZNF440, ZNF592, ZNF710, ZNF79, ZSCAN32, ZW10

Gene list: PPARD knockdown 96h HT29
